Gene list: prenylamine-5070
Species: Homo sapiens
Database: Harmonizome dataset CMAP Signatures of Differentially Expressed Genes for Small Molecules
Set type: small molecule perturbation
Association: gene-small molecule associations by differential expression of gene following small molecule perturbation
Measurement: gene expression by microarray

Increased expression (100):
LSS ATF3 JUN COL14A1 IFNB1 GRM7 CTH CHAC1 AFF2 PYY CXCL2 ARHGAP35 IL33R CXCL8 TNFSF15 SLC30A1 ERO1B RGS4 GADD45B TRIB3 IL6 ZMIZ2 JUND MT1E NR4A1
PPARD ATP8A2 MT1M ANG MT1X DNAJC3 WIPI1 ENTPD1 CXCL3 NPIPB15 WNT1 EGR1 HMOX1 DDIT4 HMGCS1 NR4A2 ASNS GSTA3 DUSP1 KLK7 HSPA6 RNF19B CDH15 PDE4D DDIT3
MT1HL1 NOP16 KRT86 ADM SPTBN5 BAIAP3 SEL1L PMFBP1 PTPRR SAT1 MCM3AP STOM TFF3 JUNB MT1H PAPPA STARD5 SLC3A2 MT1F PPP1R15A HERPUD1 KLK10 SDF2L1 GABBR2 FOS
PMAIP1 IFIT1 PDGFA HERC5 C11orf16 DBNDD1 PTGS2 NUPR1 RRAD SEC24D SUPT20H TMEM50B IFIT3 CD55 DNAJB9 ARC SLC7A11 CLTA NEFM SYT1 IFIT2 KDM4B CLCA2 KLF6 OASL

Decreased expression (99):
PGCKA1 APEX2 CCNE2 RHOBTB2 MCM10 CBX7 ZNF606 DNA2 GTF3C5 ZC4H2 ALPK1 CPED1 AKR1B1 PEX26 B4GALT2 NDP ZNF253 POLH NME5 AP4M1 ABCA3 ABCC5 DTL SH3GL2 JCAD
CIDEC FZD3 FUZ FBXL7 ITPKB GLDC RHPN1-AS1 ADCY6 PLSCR4 CSRNP3 CENPT MTERF1 FAM111A SSBP3 PRSS53 GLI3 SNTA1 FURIN E2F8 SOD3 RUNX3 ARHGAP45 CFAP44 CRYBA2 SLC20A2
LOC730101 KRT4 CARD8 ALKBH4 KIAA0513 CEP131 NFKBIL1 GNAZ TSC22D4 ATP7B NTSR1 ANXA2P1 NPY1R KLHDC4 PTK7 MAST3 PALMD CHMP7 TMEM8B L2HGDH B4GALNT1 ZBTB44 MXD3 IL4R PDZK1
MICAL3 DHRS11 SPIDR LMBR1L SESN1 EDIL3 GPRASP3 TNFRSF14 ATAD2B MCM3 MACF1 XYLT2 FHOD1 AP1B1 SRD5A3 HOMER2 GTF2H2B LRRK1 TOR4A MOB3B SH3TC2 TUBGCP5 DNAJC28 OPA3
